Organism: Homo sapiens
Source: Harmonizome dataset Tahoe Therapeutics Tahoe 100M Perturbation Atlas
Set type: drug perturbation
Association: gene-drug perturbation associations by differential expression of gene following drug perturbation
Measurement: gene expression by RNA-seq

Increased expression (100):
HSP90AA1, HSP90B1, GAPDH, PDE10A, SPAG9, LMO7, PTMA, KYNU, HSPA5, ACTG1, NFAT5, MGAT5, HSP90AB1, ELL2, PLOD2, HERC4, EXT1, RIGI, FNDC3B, CTBP2, TJP1, FNDC3A, MYO1E, SPTBN1, PSD3,
MBNL1, INTS6, SLC2A1, TAF15, PTGES3, IFIH1, HSPA8, RPS8, ANXA2, SLC2A3, HNRNPC, LIMCH1, MAP4K4, ERC2, KCMF1, HM13, ABLIM1, PTK2, CLIP1, AKAP12, RBM39, NPM1, ARHGAP5, SEMA3C, EEF2,
ASAP1, TMSB4X, GFPT1, UBR5, RALY, KMT2E, RNF149, CD55, RPS6KA3, ANO6, SEC31A, ZC3H11A, SMAD3, PHLDB2, TRA2A, ANXA1, CRIM1, RPS5, CTNNB1, HNRNPA2B1, FUS, KDM5B, NCOA3, ZC3HAV1, DNAJC3,
DNAJA1, PTPRJ, CANX, FN1, BAZ1A, EIF3A, POTEF, CDH11, DST, STAU1, ISG15, PPP6R3, CD44, KPNB1, MYCBP2, BTAF1, FLNB, HSPH1, FXR1, MYO6, DYNC1H1, YWHAZ, RABGEF1, CSDE1, IFIT1

Decreased expression (100):
ATP2C2, ATOSA, LAMC2, S100A9, FTH1, SLC24A3, BACE2, PITPNC1, ITGA2, MMAB, SBF2, ANTXR2, CEMIP, BMPR2, RAI14, TXNRD1, SOX4, ZMYND8, CEACAM5, STC1, AKAP13, RREB1, MAP3K20, ERO1A, KDM7A,
CATSPERB, PRDM1, KLF6, MEF2A, CSTB, IGF1R, ABHD17C, ARHGEF4, PTPRM, CLMP, PAG1, CDKAL1, ITGB4, APBB2, CARMIL1, SERPINB1, HLA-A, LPP, ENKUR, BAZ2B, PTPRE, COX16, RB1CC1, NHSL1, PTPN12,
RAD51B, SOS2, LRBA, SFMBT2, MAP3K5, KPNA1, SMCHD1, FBXL13, TMPRSS4, KRT17, MAN2A1, EPSTI1, MRPS6, OSBPL3, RFX7, ZKSCAN1, ITGA3, DLG1, SHOC2, TIMP3, UBE3A, RNF213, TBC1D5, RABGAP1L, MUC16,
HLA-B, VGF, ANKRD12, CLDN4, TANC2, ESYT2, SREBF2, RBCK1, MAP7, CSNK1E, OBSCN, PITPNM2, SCAPER, ZNF217, WASF2, PTBP3, CXXC1, PPP2R2C, NT5C2, STAT3, ABCG1, LGALS3, SAMD5, COL6A3, DHRSX

Gene list: AT7519_NCI-H2122
AT7519 perturbation in NCI-H2122 cell line (Tahoe Therapeutics)
